Gene set: CPC020 PC3 6H-BRD-K02562327-10.0
Species: Homo sapiens
Database: Enrichr library LINCS L1000 Chem Pert
Set type: genes differentially expressed after treatment with a drug or compound
Resource: https://clue.io/

Up-regulated or higher (53):
ADAR, PLS1, BABAM2, ACAA2, CASKIN2, WSB2, WNT7A, NNT, CRTC3, DHX38, CRYGB, KIF1B, CRY2, DUSP22, ABCA4, SLC14A2, ATF1, CA4, CALM1, DPM2, FERMT2, CCDC144A, JMJD7, DMWD, CRYGC,
COIL, CACNA1I, HNRNPH3, COPZ2, RRAGA, DCAF11, PTK2B, LRPAP1, ASMTL, ADH5, AOAH, SMNDC1, BHLHE40, CCDC33, APAF1, OR2B2, MISP, APOE, CEBPD, COL10A1, AOX1, CEP85, HEMK1, CCDC40, HDAC6,
CD80, NOS3, ARIH1

Down-regulated or lower (3):
CCND3, OXCT1, SLC38A6
